Organism: Rattus norvegicus
Source: Enrichr library DrugMatrix
Set type: genes differentially expressed in rat or human cells and tissues after a compound
Resource: https://ntp.niehs.nih.gov/drugmatrix/

Up-regulated or higher (313):
Abi3bp, Abra, Acaa2, Acadl, Acadm, Acads, Acss2, Adam15, Adgre5, Aif1, Akr1a1, Akr1c14, Akt1, Aldh6a1, Amfr, Anapc5, Ankmy2, Anp32e, Anxa5, Aoc3, Ap2m1, Apoe, Arap1, Arf4, Arf5,
Arl8b, Asah1, Atp5f1c, Atp5mc2, Atp5pb, Babam2, Bag1, Bag3, Bckdhb, Bckdk, Bhlhe41, Bok, Bri3, Bsg, Btf3, Btg2, Bud31, C17h6orf62-ps1, C1qa, C1qb, C1qc, C1s, Calm2, Calm3, Canx,
Cav1, Cavin3, Ccdc80, Ccni, Cd36, Cd48, Cd53, Cd63, Cdk11bl1, Cdv3l1, Cebpd, Cep19, Churc1, Ckm, Clk4, Clu, Col4a1, Col6a1, Copb2, Cox5a, Cox7b, Cpd, Csrp3, Ctla2a, Ctss,
Cxcl11, Cyp4b1, Cyyr1, Dab2ip, Dcn, Dcxr, Decr1, Dnajb9, Dstn, Dusp7, Ece1, Echs1, Efnb3, Eif4ebp1, Eif5b-ps1, Emc3, Enc1, Ezr, Fabp4, Fam107a, Fam162a, Fcgr3a, Fhl2, Fundc1, Furin,
Gabarap, Gfpt2, Glul, Gnai3, Got2, Gpat4, Gpc1, Gpcpd1, Gpnmb, Grn, Gstp1, Guk1, H1f0, Hibadh, Hmga2, Hnrnpf, Hnrnpk, Hprt1, Hspa4, Hspa5, Hspb7, Ibsp, Ier2, Ifngr1, Ifrd1,
Igfbp3, Inha, Irf7, Irx4, Itgb1, Ivd, Ivns1abp, Kat2b, Kdelr1, Kiaa1191, Klc1, Klf4, Lamb2, Laptm4b, Lcp1, Ldha, Ldhal1, Lgals3, Lgals3bp, Lmod2, LOC100125365, LOC120101643, LOC685548, LOC690109, Lrp1,
Lrrfip2, Ltbp4, Lyve1, Lyz2, Macrod1, Man2c1, Mdh2, Med25, Mfge8, Mfn2, Mgp, Mgst1, Mllt6, Mrfap1, Mtus1, Mybpc3, Mylk3, Napa, Ndfip1, Ndrg4, Ndufb5, Ndufs2, Ndufs6, Ndufv2, Nek7,
Nexn, Nme2, Nnt, Nop53, Npc2, Npm1, Nrbp2, Nudt3, Nudt4, Nupr1, Oas1k, P4hb, Pabir1, Parm1, Pbld1, Pccb, Pcolce, Pde4dip, Pdia3, Pdk2, Pdk4, Pecam1, Peds1, Penk, Per1,
Perp, Pgrmc2, Phlda1, Pik3ip1, Pitpnb, Pklr, Plbd2, Plcg1, Pln, Pmpca, Pnpla2, Postn, Ppfibp1, Ppm1b, Ppp1cb, Ppp1r3c, Ppp2ca, Prodh1, Psma4, Psma5, Psma6, Psmc1, Psmc5, Ptpn11, Pts,
Pxmp2, Rab11b, Rab6a, Rack1, Ramp2, Rbbp7, Rbm3, Retreg1, Rhot1, Rnasek, Rock2, Rpl10, Rpl23, Rpl39, Rpl6, Rps11, Rps20, Rps8, S100a4, Scn1b, Scp2, Sdcbp, Sec11c, Selenof, Selenoh,
Selenop, Selenow, Serp1, Serping1, Sesn1, Sgcb, Shisa5, Slc16a1, Slc25a30, Slc25a4, Slc30a9, Slc3a2, Smad5, Sod1, Sod2, Sorbs1, Sorbs2, Xdh, Sparc, Spink8, Spon1, Spop, Spsb1, Srsf11, Srsf5,
Stmp1, Swi5, Tgm2, Thbs4, Timp4, Tmed10, Tmed2, Tmem50b, Tmod1, Tnfsf12, Tprg1l, Tpt1, Trim63, Tsc22d1, Tsc22d3, Tspan3, Tst, Txndc15, Txnip, Tyrobp, Ube2b, Ube2g2, Ubl3, Ucp2, Uso1,
Vdac3, Vegfb, Vim, Wbp1l, Wbp2, Wls, Wsb2, Ybx1, Ybx3, Ypel3, Zeb1, Zfp330, Zfp36

Down-regulated or lower (286):
Acadvl Acot13 Acp6 Acsl1 Acta1 Actn2 Adora3 Adprhl1 Afg3l2 Auh Agrn Ahdc1 Alas1 Alas2 Apln Apoa1 Apoo Aqp7 Arhgap21 Arid2 Atp1b1 Atp5f1a Atp5f1d Atp5mc1 Atp5mc3
Atp5mf Baat Banf1 Bcas2 Bmal1 Bola3 Btbd1 C1h11orf58 C1qbp C20h6orf136 Ca14 Casq2 Ccdc141 Cdc42 Cep85 Ciapin1 Cisd1 Cisd3 Coa5 Col6a3 Coprs Cops4 Copz2 Coq10a Coq3
Cox10 Cox14 Cox18 Cox6a2 Cox8b Cpt1b Crat Cryab Cs Csde1 Cxxc5 Cycs Ddx6 Dennd5a Dhrs11 Dlc1 Dmac1 Dnajc15 Dnlz Doc2g Dram2 Dusp3 Dyrk2 Eci3 Egln1
Egln3 Ehd4 Eln F8 Fabp1 Fabp2 Fads3 Fam111a Fblim1 Fbxw5 Fez2 Fhl1 Flna Fmc1 Fos Fuom G0s2 Galnt2 Gbe1 Gfm1 Glod5 Grpel1 Gspt1 Habp4 Hacd1
Hadhb Hccs Hhatl HIAT1 Hikeshi Hk1 Hrg Hspa8 Hspb6 Hspe1 Idh3g Il16 Immt Inhbe Ints13 Isg20l1 Isyna1 Itga7 Itgb1bp2 Kansl2 Kcna2 Kgd4 Khdc4 Klc2 Kmt2b
Kti12 Lgals1 Lhfpl6 LOC120102456 Lrpprc Luc7l2 Lum Man1c1 Mcee Mcrip2 Mdh1 Med1 Mef2a Micos10 Miga2 Mlip Mmp15 Mpc1 Mpnd Mrpl11 Mrpl15 Mrpl16 Mrpl17 Mrpl18 Mrpl28
Mrpl42 Mrpl45 Mrpl53 Mrps12 Mrps16 Mrps18b Mrps23 Mrps30 Mrps33 Mrps35 Mrps7 Mrps9 Msl2 Mtch2 Mtx2 Myadm Myh11 Myl3 Nap1l4 Naxe Ndufa3 Ndufa5 Ndufaf8 Ndufb10 Ndufb7
Ndufb8 Ndufs7 Nfib Ngdn Nlgn2 Npepl1 Nrep Ntmt1 Obscn Ola1 Osbpl9 Oxa1l Palm2akap2 Park7 Pcca Pcsk6 Pecr Pgam1 Pgk1 Phb2 Phldb1 Phospho1 Pkp2 Plbd1 Plpp3
Plxnd1 Pole4 Popdc2 Ppa1 Ppargc1a Ppif Prkar1a Prph Psmd2 Ptcd3 Ptgr2 Rangrf Rarres2 Rbmx Rbpms2 Rcan2 Rexo2 RGD1561181 Rnpep Rpl12 Rpl32 Rps17 Rps19 Rps3a Rrad
RT1-Da Rtl8a Samm50 Sar1b Scn7a Sdhb Sdhd Sh3bgr Sirt5 Slc25a20 Slc25a3 Slc35f5 Slc38a2 Slc4a1ap Slc4a3 Sln Smpd1 Smtn Snn Snrnp27 Sparcl1 Sptbn1 Stard7 Sub1 Suclg1
Dst Tacr1 Tars2 Tcf4 Tfrc Timm10 Timm17a Timm21 Timm23 Tle5 Tmem126a Tmem256 Tmem38a Tmem65 Tnks2 Tnni3 Tns1 Tomm22 Tpm2 Trak1 Trim72 Tsc22d4 Ttc19 Tubb4b Txlnb
Unc119 Uqcc1 Uqcc2 Uqcrc2 Uqcrh Vegfa Vps29 Vps51 Ywhah Zfp219 Zfx

Gene set: Cyclosporin A-350 mg/kg in Corn Oil-Rat-Heart-3d
